GPR108
Homo sapiens, CM4AI KOLF21J CRISPRi Gene Perturbation Atlas, Harmonizome

Up-regulated genes (247):
ABCA13 ABCG5 ACADL ACP4 ADAM12 ADAM18 ADGRD1 ADRA1A AGAP2 AGXT2 ALLC AMH ANGPTL8 ANKRD55 ANO3 APOBEC3H AQP5 ARHGAP18 ASMT BCL2L11 BDH1 BHLHA9 BNIP3L BRDT BTG1
BTG4 BTN3A1 C13orf46 C22orf15 CAGE1 CCDC170 CCDC85A CD1D CD24 CD300LG CD79B CDC20B CFAP74 CFL1 CHRNA6 CLCF1 CLCNKB CPLANE2 CRIP1 CRYBB3 CST3 CTF1 CTH CXCL14 CXCR6
CYP2E1 DCAF8L2 DCLRE1C DDIAS DEMA1 DMRT2 DNAH10 DNAI7 DPYSL4 EFCAB11 EGR3 EQTN ESR1 ETNPPL ETV2 FABP12 FAIM2 FAM153A FAM240C FAM3D FBXO32 FGL1 FNDC8 FNDC9 FOXN4
FRMPD1 FUT1 GABRB1 GAGE10 GBP1 GCKR GDF5 GFI1B GFRA3 GGACT GLYAT GNA15 GOLGA6B GPAT3 GPRC5A GRAPL GRHL3 GRIN1 HAL HCK HLA-DMA HMCN2 HMGCL HMX3 HSD17B1
HSPA5 IDO2 IFT25 IGFL2 IGIP IGSF22 IGSF23 IL19 IL33 INHBC IRGQ JHY KCNJ8 KCNS1 KCNV1 KIAA2012 KLHDC1 KLHL1 LANCL3 LCN1 LEKR1 LIX1 LMO2 LMX1B LRRC15
LTC4S LYSMD1 MAFF MAGEB17 MAGIX MAMLD1 MDFIC2 MFNG MGAT4D MISP3 MMP10 MMP13 MMP28 MRPL38 MYL7 MYLK2 MZB1 NAGS NCAPD3 NDC1 NECTIN4 NLRP6 NME8 NOD1 NOP56
NOTCH4 NR4A3 NRSN1 OIT3 OLIG3 OR13G1 OR1M1 OR6B1 OXA1L P2RY13 P2RY4 PADI4 PAPOLB PBOV1 PCDHGA9 PCIF1 PDGFRL PERP PGA5 PLA2G2C PLAC8 PLCXD3 PLEK2 PLEKHG7 PLRG1
POU2AF1 PRAM1 PRELP PROX2 PRPH2 PRR29 PRR35 PTGDR2 PTGR1 PTGS2 RBM15B RPIA RPL11 RPS6KL1 RRAGA RUNX3 RUSC2 RWDD4 SEC11A SGPP2 SLC17A8 SLC25A45 SLC52A1 SLCO1A2 SLCO1C1
SLFN12 SLITRK3 SMIM17 SMIM41 SMPDL3A SPAAR STMN1 STRC STYXL2 SURF2 SYNPO TBC1D17 TBC1D3L TFF3 TG TGM2 TIMM17B TINF2 TIRAP TMEM125 TMEM176B TMEM191B TMEM52B TMPRSS11A TRIM55
TRPV3 TRPV6 TSKS TXNL4A UCP3 UPK3BL1 UQCRH UTP25 VAX2 VMO1 VN1R1 VSTM1 VSTM2B VSTM2L VWA3A WNT10B YY2 ZNF134 ZNF420 ZNF507 ZNF534 ZSWIM5
